Tirabrutinib (hydrochloride)_RKO
Homo sapiens, Harmonizome dataset Tahoe Therapeutics Tahoe 100M Perturbation Atlas

Tirabrutinib (hydrochloride) perturbation in RKO cell line (Tahoe Therapeutics)

Set type: drug perturbation
Association: gene-drug perturbation associations by differential expression of gene following drug perturbation
Measurement: gene expression by RNA-seq

Increased expression (100):
EEF2, HSP90AB1, HSPA5, PABPC1, ITGB1, HDAC9, JMJD1C, STC1, BHLHE40, IARS1, UBR5, HSP90B1, CANX, PPP2R2A, SET, HSPA9, LAMB3, NUP58, GARS1, NAV3, ABL2, PTK2, CREB5, HNRNPU, MYH9,
VMP1, RPL7, CALU, KMT2E, KMT2C, RBM39, KIF5B, TXNRD1, EIF1, YWHAE, PSMD2, APLP2, HSPD1, FLNA, USP9X, HLA-A, GOLGA4, EPRS1, DSCAM, RNMT, SETX, BRD2, BIRC6, PPP1R15A, RPL37A,
RPS6, MCL1, SETD5, TPD52, NABP1, BAZ2A, EIF3A, YWHAZ, YTHDC1, ARFGEF3, ERO1A, SRRM2, FNDC3B, RAD23B, MAP1LC3B, DNAJC5, PAPOLA, TMBIM6, SON, TMF1, RAB5A, SPAG9, ASNS, RBM25, RAD21,
MTDH, SLC7A11, KDM6A, GOLGB1, P4HA1, KDM5C, SEC24A, CRY1, P4HB, PUM1, PGK1, RUNX1, HNRNPDL, EPB41L2, FRMD6, SRRM1, WAC, RAB7A, BRD4, KTN1, SFPQ, NCKAP1, ZBTB43, HIVEP2, PPFIA1

Decreased expression (100):
MT2A, FLNB, CALD1, SMURF2, DLC1, RAD51B, STAT1, MMAB, IMMP2L, C2CD2, IQCJ-SCHIP1, EIF2AK2, FHIT, NAV2, DDAH1, LRMDA, PHC2, IFI16, SERPINE1, SMYD3, RAB3IP, LRBA, ARHGAP22, RIGI, LPP,
TMSB10, PNPT1, PARP14, PBX3, ANTXR2, PAN3, RPLP0, FHL2, SIPA1L1, BNC2, ARHGEF28, ZBTB20, DIAPH2, IFI6, SUPT3H, RPS24, SPRED1, AFF1, CAMKMT, PALM2AKAP2, AOPEP, ANK2, MACF1, PKP4, SMURF1,
FOXO3, NRIP1, ZC3HAV1, RPL26, RPL28, CAMK2D, ARSJ, PPP1R9A, TFDP2, CRACD, VEPH1, CMSS1, RNF169, CCDC91, SAMD12, RPL35A, VCL, XPO6, ZHX3, LGALS12, ASAP1, CDCP1, PARP8, ADGRG6, KANK1,
ZNF438, ANKRD28, CRIM1, GAPDH, CUL1, WWOX, CPNE3, FRMD4A, WASHC4, RUSC2, TRIO, CADM1, DST, TTR, BDP1, NDRG1, MSI2, TBC1D5, RERE, MAPK1, ACBD6, RPLP2, CREB1, KIF13A, FOXP1
